Organism: Homo sapiens
Source: Enrichr library LINCS L1000 Chem Pert
Set type: genes differentially expressed after treatment with a drug or compound
Resource: https://clue.io/

Up-regulated or higher (88):
- AARS1 (alanyl-tRNA synthetase 1)
- ARHGEF2 (Rho/Rac guanine nucleotide exchange factor 2)
- ATF4 (activating transcription factor 4)
- AZU1 (azurocidin 1)
- BBOX1 (gamma-butyrobetaine hydroxylase 1)
- BTG1 (BTG anti-proliferation factor 1)
- CCDC92 (coiled-coil domain containing 92)
- CEBPG (CCAAT enhancer binding protein gamma)
- CLCN3 (Cl-/H+ antiporter 3)
- CRISP3 (cysteine rich secretory protein 3)
- CST1 (cystatin SN)
- CTTN (cortactin)
- CXCL2 (C-X-C motif chemokine ligand 2)
- DDIT3 (DNA damage inducible transcript 3)
- DDX10 (DEAD-box helicase 10)
- EIF5 (eukaryotic translation initiation factor 5)
- EPRS1 (glutamyl-prolyl-tRNA synthetase 1)
- FOSL1 (FOS like 1, AP-1 transcription factor subunit)
- GALC (galactosylceramidase)
- GARS1 (glycyl-tRNA synthetase 1)
- GDF15 (growth differentiation factor 15)
- GOT1 (glutamic-oxaloacetic transaminase 1)
- GRB10 (growth factor receptor bound protein 10)
- GSTM3 (glutathione S-transferase mu 3)
- HAL (histidine ammonia-lyase)
- HMOX1 (heme oxygenase 1)
- IFRD1 (interferon related developmental regulator 1)
- IGHA1 (immunoglobulin heavy constant alpha 1)
- IGKC (immunoglobulin kappa constant)
- IGKV1-5 (immunoglobulin kappa variable 1-5)
- IGKV4-1 (immunoglobulin kappa variable 4-1)
- IGL (immunoglobulin lambda locus)
- IGLJ3 (immunoglobulin lambda joining 3)
- ITGBL1 (integrin subunit beta like 1)
- ITPR2 (inositol 1,4,5-trisphosphate receptor type 2)
- JAG1 (jagged canonical Notch ligand 1)
- KDM5A (lysine demethylase 5A)
- KLF6 (KLF transcription factor 6)
- KRT14 (keratin 14)
- KRT6B (keratin 6B)
- LAMP1 (lysosome associated membrane protein 1)
- LRRC17 (leucine rich repeat containing 17)
- MAGEA3 (MAGE family member A3)
- MAP1B (microtubule associated protein 1B)
- MARCKS (myristoylated alanine rich protein kinase C substrate)
- MERTK (MER proto-oncogene, tyrosine kinase)
- MTHFD2 (methylenetetrahydrofolate dehydrogenase (NADP+ dependent) 2, methenyltetrahydrofolate cyclohydrolase)
- NARS1 (asparaginyl-tRNA synthetase 1)
- NCOR2 (nuclear receptor corepressor 2)
- NFE2L1 (NFE2 like bZIP transcription factor 1)
- NIBAN1 (niban apoptosis regulator 1)
- PHLDA1 (pleckstrin homology like domain family A member 1)
- PKP2 (plakophilin 2)
- PRAF2 (PRA1 domain family member 2)
- PRSS3 (serine protease 3)
- PSPH (phosphoserine phosphatase)
- PTGDS (prostaglandin D2 synthase)
- PTX3 (pentraxin 3)
- PYCR1 (pyrroline-5-carboxylate reductase 1)
- RCAN1 (regulator of calcineurin 1)
- RIOK3 (RIO kinase 3)
- S100A7 (S100 calcium binding protein A7)
- SCAND1 (SCAN domain containing 1)
- SCML1 (Scm polycomb group protein like 1)
- SFN (stratifin)
- SHMT2 (serine hydroxymethyltransferase 2)
- SLC3A2 (solute carrier family 3 member 2)
- SLC7A1 (solute carrier family 7 member 1)
- SLC7A11 (solute carrier family 7 member 11)
- SPRR1A (small proline rich protein 1A)
- SQSTM1 (sequestosome 1)
- SRGN (serglycin)
- STC2 (stanniocalcin 2)
- TFE3 (transcription factor binding to IGHM enhancer 3)
- TM4SF1 (transmembrane 4 L six family member 1)
- TNPO1 (transportin 1)
- TP53 (tumor protein p53)
- TPP1 (tripeptidyl peptidase 1)
- TRIM16 (tripartite motif containing 16)
- TXNRD1 (thioredoxin reductase 1)
- UBE2E3 (ubiquitin conjugating enzyme E2 E3)
- UBR4 (ubiquitin protein ligase E3 component n-recognin 4)
- USP6NL (USP6 N-terminal like)
- VAT1 (vesicle amine transport 1)
- WNK1 (WNK lysine deficient protein kinase 1)
- XBP1 (X-box binding protein 1)
- XPOT (exportin for tRNA)
- YARS1 (tyrosyl-tRNA synthetase 1)

Down-regulated or lower (121):
PMM2, CILP, PTMA, ANOS1, DERA, NPRL2, GZMB, HP, ADAM10, SFRP1, TOP2A, GJA1, TMEM14A, PRDX2, POLE2, UGP2, HACD3, COL15A1, CAPN1, NFKBIA, ADAMTS1, WNT5A, DCN, MCM5, ID2,
NTS, TNFSF10, PRKCH, PSD3, CCND3, CCNA2, HPRT1, NAT1, COL1A2, GPC3, CD14, SPARC, CHI3L1, SNX10, MAD2L1, PXDN, CADM1, FHL1, SOD2, ID1, MLLT3, PLOD2, RAD51AP1, STC1, NUCKS1,
RHOBTB3, HSPA8, SERPINF1, MCM3, TCTN1, S100A4, GINS1, MMD, EFEMP1, ATP1B1, GPNMB, CCNE2, VCAN, LXN, MXRA5, STMN1, TFRC, H4C3, MYO5C, MAN1A1, SERPINA1, LTBP3, FANCI, ADH1B, MMP9,
CARHSP1, H2BC8, PCLAF, GALNT12, ENPP2, TRIP13, POSTN, PRKAR2B, MUC1, TMEM243, CRABP2, SCP2, ANXA4, TPM4, KRT19, RRM2, CEMIP2, SDC2, NR1H2, MYCBP, IGFBP7, BIRC5, PBK, SELENOW, TPBG,
RARRES1, GINS2, ATAD2, ASPM, PCNA, IDH2, HSPA2, TK1, RGS2, SGK1, COL4A1, TNFRSF11B, RBP4, TNC, HELLS, PLBD1, TSPAN13, PROM1, CCL2, RAD51C, PTGIS

Gene list: LJP008 HCC515 24H-azacitidine-10
